# LJP006 MCF10A 3H-withaferin-a-3.33

Organism: Homo sapiens
Source: Enrichr library LINCS L1000 Chem Pert
Set type: genes differentially expressed after treatment with a drug or compound
Resource: https://clue.io/

Up-regulated or higher (88):
- ABHD4 (abhydrolase domain containing 4, N-acyl phospholipase B)
- ADAM12 (ADAM metallopeptidase domain 12)
- ALDH1A1 (aldehyde dehydrogenase 1 family member A1)
- ATF3 (activating transcription factor 3)
- BAG3 (BAG cochaperone 3)
- BAMBI (BMP and activin membrane bound inhibitor)
- BEX1 (brain expressed X-linked 1)
- BTG2 (BTG anti-proliferation factor 2)
- CACYBP (calcyclin binding protein)
- CARMIL1 (capping protein regulator and myosin 1 linker 1)
- CD3E (CD3 epsilon subunit of T-cell receptor complex)
- CD55 (CD55 molecule (Cromer blood group))
- CD69 (CD69 molecule)
- CHAC1 (ChaC glutathione specific gamma-glutamylcyclotransferase 1)
- CHPT1 (choline phosphotransferase 1)
- CLDN10 (claudin 10)
- CRISP3 (cysteine rich secretory protein 3)
- CXCR4 (C-X-C motif chemokine receptor 4)
- DDIT3 (DNA damage inducible transcript 3)
- DLK1 (delta like non-canonical Notch ligand 1)
- DNAJA1 (DnaJ heat shock protein family (Hsp40) member A1)
- DNAJB1 (DnaJ heat shock protein family (Hsp40) member B1)
- DNAJB4 (DnaJ heat shock protein family (Hsp40) member B4)
- DNAJB9 (DnaJ heat shock protein family (Hsp40) member B9)
- DUSP1 (dual specificity phosphatase 1)
- EGR1 (early growth response 1)
- EIF1 (eukaryotic translation initiation factor 1)
- FOS (Fos proto-oncogene, AP-1 transcription factor subunit)
- GABPB1 (GA binding protein transcription factor subunit beta 1)
- GALC (galactosylceramidase)
- GATA3 (GATA binding protein 3)
- GCLM (glutamate-cysteine ligase modifier subunit)
- GJA1 (gap junction protein alpha 1)
- GPRC5A (G protein-coupled receptor class C group 5 member A)
- H2BC12 (H2B clustered histone 12)
- HERPUD1 (homocysteine inducible ER protein with ubiquitin like domain 1)
- HLA-DQA1 (major histocompatibility complex, class II, DQ alpha 1)
- HLA-DQB1 (major histocompatibility complex, class II, DQ beta 1)
- HMGCS1 (3-hydroxy-3-methylglutaryl-CoA synthase 1)
- HMOX1 (heme oxygenase 1)
- HSPA1A (heat shock protein family A (Hsp70) member 1A)
- HSPA5 (heat shock protein family A (Hsp70) member 5)
- HSPA6 (heat shock protein family A (Hsp70) member 6)
- HSPA8 (heat shock protein family A (Hsp70) member 8)
- HSPB1 (heat shock protein family B (small) member 1)
- HSPH1 (heat shock protein family H (Hsp110) member 1)
- IER5 (immediate early response 5)
- IGHM (immunoglobulin heavy constant mu)
- IGKV1-5 (immunoglobulin kappa variable 1-5)
- IGKV4-1 (immunoglobulin kappa variable 4-1)
- IGL (immunoglobulin lambda locus)
- INSIG1 (insulin induced gene 1)
- ITM2A (integral membrane protein 2A)
- JCHAIN (joining chain of multimeric IgA and IgM)
- JMJD6 (jumonji domain containing 6, arginine demethylase and lysine hydroxylase)
- JUN (Jun proto-oncogene, AP-1 transcription factor subunit)
- JUNB (JunB proto-oncogene, AP-1 transcription factor subunit)
- KRT14 (keratin 14)
- LDOC1 (LDOC1 regulator of NFKB signaling)
- MAGEA3 (MAGE family member A3)
- MAOB (monoamine oxidase B)
- ME1 (malic enzyme 1)
- MLLT11 (MLLT11 transcription factor 7 cofactor)
- MSX1 (msh homeobox 1)
- MTUS1 (microtubule associated scaffold protein 1)
- NEAT1 (nuclear paraspeckle assembly transcript 1)
- NQO1 (NAD(P)H quinone dehydrogenase 1)
- NRCAM (neuronal cell adhesion molecule)
- P4HA2 (prolyl 4-hydroxylase subunit alpha 2)
- PIR (pirin)
- PMAIP1 (phorbol-12-myristate-13-acetate-induced protein 1)
- PPP1R15A (protein phosphatase 1 regulatory subunit 15A)
- PRKCH (protein kinase C eta)
- PROM1 (prominin 1)
- RAB25 (RAB25, member RAS oncogene family)
- RGS2 (regulator of G protein signaling 2)
- RGS4 (regulator of G protein signaling 4)
- SERPINH1 (serpin family H member 1)
- SLC2A3 (solute carrier family 2 member 3)
- SLC7A11 (solute carrier family 7 member 11)
- SPRR3 (small proline rich protein 3)
- SQSTM1 (sequestosome 1)
- TRBC1 (T cell receptor beta constant 1)
- TXNRD1 (thioredoxin reductase 1)
- WBP2 (WW domain binding protein 2)
- XBP1 (X-box binding protein 1)
- ZFP36 (ZFP36 zinc finger CCCH-type)
- ZNF394 (zinc finger protein 394)

Down-regulated or lower (68):
- ABAT (4-aminobutyrate aminotransferase)
- AHNAK2 (AHNAK nucleoprotein 2)
- ALCAM (activated leukocyte cell adhesion molecule)
- APEX1 (apurinic/apyrimidinic endodeoxyribonuclease 1)
- APOD (apolipoprotein D)
- AREG (amphiregulin)
- BHLHE41 (basic helix-loop-helix family member e41)
- CAV1 (caveolin 1)
- CCL20 (C-C motif chemokine ligand 20)
- CCNF (cyclin F)
- CD24 (CD24 molecule)
- CLC (Charcot-Leyden crystal galectin)
- COL4A5 (collagen type IV alpha 5 chain)
- CPE (carboxypeptidase E)
- CSTA (cystatin A)
- DARS1 (aspartyl-tRNA synthetase 1)
- DEGS1 (delta 4-desaturase, sphingolipid 1)
- DES (desmin)
- DPYSL3 (dihydropyrimidinase like 3)
- DUSP6 (dual specificity phosphatase 6)
- EREG (epiregulin)
- F2RL1 (F2R like trypsin receptor 1)
- FAM120A (family with sequence similarity 120 member A)
- GADD45A (growth arrest and DNA damage inducible alpha)
- GSN (gelsolin)
- GUCY1A1 (guanylate cyclase 1 soluble subunit alpha 1)
- HES1 (hes family bHLH transcription factor 1)
- HMGN4 (high mobility group nucleosomal binding domain 4)
- HOXA10 (homeobox A10)
- HOXA5 (homeobox A5)
- IER3 (immediate early response 3)
- IFI44 (interferon induced protein 44)
- IFIT1 (interferon induced protein with tetratricopeptide repeats 1)
- IFIT3 (interferon induced protein with tetratricopeptide repeats 3)
- IGF1 (insulin like growth factor 1)
- IL1R1 (interleukin 1 receptor type 1)
- INAVA (innate immunity activator)
- ISG15 (ISG15 ubiquitin like modifier)
- JADE2 (jade family PHD finger 2)
- LGALS1 (galectin 1)
- MARCKS (myristoylated alanine rich protein kinase C substrate)
- MX1 (MX dynamin like GTPase 1)
- MX2 (MX dynamin like GTPase 2)
- MYC (MYC proto-oncogene, bHLH transcription factor)
- NFIL3 (nuclear factor, interleukin 3 regulated)
- NFKBIA (NFKB inhibitor alpha)
- OAS1 (2'-5'-oligoadenylate synthetase 1)
- ORM1 (orosomucoid 1)
- PDE9A (phosphodiesterase 9A)
- PDLIM3 (PDZ and LIM domain 3)
- PHLDA2 (pleckstrin homology like domain family A member 2)
- PLAT (plasminogen activator, tissue type)
- PLN (phospholamban)
- PON2 (paraoxonase 2)
- PTCH1 (patched 1)
- RIGI (RNA sensor RIG-I)
- RRS1 (regulator of ribosome synthesis 1)
- SCNN1A (sodium channel epithelial 1 subunit alpha)
- SF1 (splicing factor 1)
- SMAD3 (SMAD family member 3)
- SOX11 (SRY-box transcription factor 11)
- SOX4 (SRY-box transcription factor 4)
- STEAP1 (STEAP family member 1)
- TGFBR2 (transforming growth factor beta receptor 2)
- TNS3 (tensin 3)
- TUBB6 (tubulin beta 6 class V)
- VCAN (versican)
- WLS (Wnt ligand secretion mediator)
